Organism: Homo sapiens
Source: Harmonizome dataset LINCS L1000 CMAP Signatures of Differentially Expressed Genes for Small Molecules
Set type: small molecule perturbation
Association: gene-small molecule associations by differential expression of gene following small molecule perturbation
Measurement: gene expression by L1000 assay

Increased expression (64):
WARS1, NUCB2, CALR, HEPH, HMOX1, HERPUD1, P4HA2, DNAJB1, LOC100272216, SDF2L1, SLC35B1, ASNS, COL11A1, JUP, SPINK1, MYCN, CRELD2, NEAT1, CITED2, COL1A1, HSPA5, HSPD1, COL2A1, BAG3, HSP90B1,
HSPA8, PPDPF, PHGDH, ALDH6A1, CANX, MYO6, TNNT1, ALDOB, DNAJB2, SERPINH1, MME, HSPA1A, SELENOW, DDIT3, IGFBP5, HSPA6, SRGN, GLUL, DNAJB9, PPIB, TRIM2, HSP90AB1, PDIA4, CYB561, SERPINE2,
1060P11.3, AARS1, HSPH1, S100A9, FKBP11, TMEM97, HYOU1, WSB1, HSPB1, CHI3L1, PEG3, FTH1, PRAME, OSBPL1A

Decreased expression (69):
TMEM158 FRZB SLC25A32 PRPF4 PWP1 CDK6 LRRN3 FOSL1 TNFSF10 FOSB TIPARP UBE3C DLD BTBD3 CHST2 CCDC47 MET LPXN LXN LOC100505650 LIF ELK3 BST2 MAFF TMX1
IGF1 UBE3B WEE1 PRR7 CORO1C SERPINF1 RTN1 NR4A2 KRT7 CDH6 GNAS S100A13 RXYLT1 DUSP4 MXRA5 TNC ETS2 STK26 LYPLA1 CXCR4 ADCY1 GAS2L1 PTGDS CHD7 C3
TGM2 CRK TM4SF1 ATP1B1 CXCL14 PLAT JAG1 DUSP6 GPX3 ATF1 EGR3 TXNDC9 CETN3 PUS7 HES1 NACC2 USP33 IER3 HSPA14

Gene set: BRD-A19500257_geldanamycin_SW620_6.0_h_10.0_um
